Organism: Homo sapiens
Source: Harmonizome dataset Carcinogenome Chemical Perturbation Carcinogenicity Signatures
Set type: small molecule perturbation
Association: gene-small molecule perturbation associations by differential expression of gene following small molecule perturbation
Measurement: gene expression by L1000 assay

Increased expression (4):
- BTK (Bruton tyrosine kinase)
- PUS7 (pseudouridine synthase 7)
- ODF2 (outer dense fiber of sperm tails 2)
- ETS1 (ETS proto-oncogene 1, transcription factor)

Decreased expression (18):
PSMD10, OXA1L, KRT14, PPP2R3C, VDAC1, LSM5, PSMB5, VIM, MT2A, MT1X, SLC12A7, DAD1, GGCT, ATP5F1E, NEDD8, GMPR2, AVL9, TAX1BP1

Set: CRCGN015_MCF10A_48H:F20
caffeic-acid 32.81 um perturbation at 48 h in MCF10A (Carcinogenome)
